Organism: Mus musculus
Source: Enrichr library RNAseq Automatic GEO Signatures Mouse
Set type: genes differentially expressed between conditions of a GEO RNA-seq study

Up-regulated or higher (250):
A730049H05Rik, Aacs, Abcb1a, Abcg2, Acacb, Aco2, Acta2, Actb, Actc1, Actr1a, Adamts1, Adcy8, Adk, Ak1, Akap12, Akap19, Aldh9a1, Anxa11, Anxa6, Apol7b, Arhgap1, Arhgdia, Ark2n, Armcx1, Arpc5,
Atox1, Atp5if1, Atp5mc1, Atp5mc3, Atp5mg, Azin1, Bcat1, Bend3, Bop1, Ca2, Calm1, Calr, Castor1, Cat, Ccdc194, Ccng1, Cdc34, Cdk2ap1, Cep76, Chchd10, Chpf, Ckb, Cnn2, Cnpy1, Creld2,
Cripto, Csrp1, Ctbp2, Cyp2b23, Cyp51, Dapk1, Dcaf12l1, Derl3, Diaph1, Dnajc10, Dppa2, Dppa4, Dpysl3, Dynll1, Dynlt1f, Edem1, Eeig2, Eif4ebp1, Eif5a, Elovl6, Epha1, Epha2, Epop, Esco1, Esyt1,
Etnk1, Etv1, Etv4, Exoc3l, Fam171b, Fasn, Fblim1, Fdps, Fgf5, Flna, Flt4, Foxp1, Frzb, Gas6, Gatad1, Gja1, Glul, Gm10232, Gm10250, GM13225, Gm14412, Gm28438, Gm28635, Gm28661, Gm38393,
Gm8935, Golt1b, Got1, Gpr137b, Gprasp1, Gpx4, Grb10, Gsta4, H1f1, H2-K1, H2bc18, H3c11, H3c13, Hacl1, Hmg20b, Hmgcs1, Hsp90b1, Hspa5, Hspb1, Hyou1, Idh1, Idi1, Igf2bp3, Il33, Itga1,
Kdg4-ps1, Kdm4c, L1td1, Ldlr, Lef1, Lgals1, Lrch4, Lrp2, Lrrc57, Lrrc59, Lss, Manf, Mid1ip1, Mkrn1, Msmo1, mt-Cytb, mt-Nd1, mt-Nd2, Mycl, Myl12a, Myo1c, Myrf, Nans, Ndufb4, Necap2,
Nectin2, Nid2, Nodal, Nopchap1, Nr0b1, Nr6a1, Nt5dc2, Nt5e, Ophn1, Parp1, Pcyt1b, Pdia6, Pdlim1, Pdzd4, Perp, Pfn1, Pgap1, Pgap6, Pi4k2b, Pipox, Plcd1, Plin3, Plxnc1, Ppp1ca, Ppp2r1a,
Ppt2, Prdx1, Prickle1, Prkacb, Prkag1, Prph, Prps2, Prune2, Psat1, Psmb3, Psmd8, Ptpn18, Pttg1, Radil, Rangap1, Rbbp7, Rbpms2, Retreg3, Rex2, Rhbdl3, Rnft1, Robo4, Rph3al, Rpl10-ps3, Rtl8a,
S100a10, Sat1, Sdf2l1, Sec13, Sec24d, Sema3e, Septin11, Sfrp2, Shc1, Shroom2, Siae, Slc19a2, Slc35b1, Slc7a7, Sms-ps, Snrpn, Sox2, Ssr3, Stag1, Steap2, Steap3, STRA13, Surf4, Syk, Syngr2,
Tcea3, Tenm1, Tex15, Tinagl1, Tk1, Tln1, Tm7sf3, Tomm40, Top2a, Tor3a, Trap1a, Trp53i11, Ttn, Tubb4b, Twf2, Ubc, Upp1, Vcp, Vps36, Wdr33, Wnt3, Zfp213, Zfp608, Zfp980, Zfp987

Down-regulated or lower (250):
1700025G04Rik, 2310022B05Rik, A2m, A830018L16Rik, Abca2, Actg1, Adam10, Adcy1, Afdn, AIM1, Ajap1, Akt3, Amigo2, Amotl1, Amph, Ankrd50, Apcdd1, Apol7e, Arl4c, Atp2b4, Atp9a, Atxn1l, B3gnt5, B4galnt4, Bex4,
Brd3, Cacna1h, Cald1, Camk2b, Ccnd2, Cdc42ep5, Cdh11, Cdh2, Cdh3, Cdh4, Cdk5r2, Cdk6, Cgnl1, Chrna4, Chst1, Clmn, Clstn2, Col18a1, Col4a1, Col4a2, Colec12, Cplx2, Cracd, Cuedc1, Cxcl12,
D5Ertd579e, D630045J12Rik, Dact1, Dbn1, Dchs1, Ddit4, Deptor, Dipk2a, Dner, Dpp6, E130308A19Rik, Edn1, Efnb1, Egfr, Egln1, Eid1, Enc1, Eno2, Epb41l1, Epb41l3, Etl4, Ets2, Fabp5, Fat4, Fgfr2,
Fhod3, Fignl2, Flnb, Fn1, Fnbp1, Foxk1, Foxo1, Fras1, Fst, Fzd1, Gap43, Gdnf, Gigyf1, Gli3, Gm10052, Gm15429, Gm29216, Gm37240, Gm4332, Gm6166, Gm6863, Gpc2, Gpc3, Greb1l, Grin2a,
Grk3, Grm4, Hmga2, Hmgb3, Hrk, Hspg2, Igf2, Igfbp5, Il6st, Iqgap1, Irf2bp2, Irs1, Itga6, Jcad, Jun, Khnyn, Kif26a, Kif26b, Kirrel1, Kit, Klhl24, Kmt2c, Knstrn, Ksr1, Lama1,
Larp7, Lifr, Tbx1, Lpin2, Lrrc58, Lzts1, Map3k1, Mark1, Mex3a, Mier2, Mn1, Mt1, Mt2, Ncoa6, Ndrg1, Ndrg3, Ndst3, Nipbl, Nnat, Npnt, Npy, Nrp2, Ntrk2, Nxn, Odc1,
Oxa1l, Pafah1b2, Pals2, Pappa, Parm1, Pawr, Pcdh7, Pds5b, Pdzd2, Pdzrn3, Peg3, Peli1, Phc2, Phlda1, Pid1, Piezo2, Plagl2, Plekha5, Plppr3, Pogk, Pou3f1, Ppp1r2-ps4, Prag1, Prex2, Mbp,
Prmt2ip, Prox1, Ptpn14, Qki, Rab11fip1, Rab11fip4, Rbm24, Rgl1, Rhou, Ric3, Robo2, Ror2, Rrbp1, Rsph3b, Rundc3b, Rxra, Ryr2, Sall4, Scml2, Sdc4, Sdk2, Sema3c, Sema3f, Sema5a, Sema6d,
Setbp1, Sfrp1, Sgk1, Sh3rf1, Shb, Sik1, Sipa1l2, Slc12a7, Slc1a3, Slc22a23, Slc2a1, Slc2a3, Slc38a3, Slc5a3, Smo, Snx30, Sorcs2, Sorl1, Sox1, Sox11, Spry4, St8sia1, Stmn2, Stox2, Sumo3,
Tcerg1l, Tef, Tent5a, Tet3, Tfap2c, Tgfb2, Tmem200a, Tmem201, Tmem263, Tox3, Tpm1, Tppp3, Trim24, Tubb2b, U2af1, Usp29, Vegfa, Vim, Vldlr, Ypel2, Zbed6, Zc3hav1l, Zfas1, Zfp781b, Zkscan17

Gene set: Nipbl Brd2 Brd4 P19 GSE132785 1
Study: GSE132785
